Soluble Proteins In The Brains Of WT Mice PMID31138642
Homo sapiens, Enrichr library HDSigDB Human 2021

Study: PMID:31138642
Set type: gene signatures collected for Huntington's disease research
Resource: https://www.hdinhd.org/

Genes (57):
ZC3H15 TTPAL ARSG RIN1 ABCC3 PRPH CRELD2 EBAG9 FTL RABIF CC2D1B IFT122 F8A3 SHD MTMR3 OTOF YLPM1 AKAP9 DDR1 F8A1 RNF123 KLHL3 MVD ERBIN CCAR1
SMPD2 XPO4 RNF20 TRAPPC2 CEPT1 TMEM63C NUP210 F8A2 HOOK1 STX2 HTRA1 NRIP3 TBCEL RBSN IMPDH1 PRMT3 NAPEPLD COA4 HMGN1 PPP1R3G RIMS3 CLGN SERPINA1 HSPG2 OSBP2
ATG4C DNAJB14 CACNB1 GIGYF2 HOPX RANBP10 PIGS
